Organism: Homo sapiens
Source: Enrichr library RummaGEO DrugPerturbations 2025
Set type: genes differentially expressed after treatment with a drug or compound
Resource: https://rummageo.com/

Up-regulated or higher (1519):
ABCA12, ABHD17B, ABHD3, ABHD4, ABI2, ABL2, ABRAXAS2, ACD, ACER3, ACOT13, ACOX1, ACSL4, ACTMAP, ACTR3B, ACTRT3, ADAM10, ADAM17, ADAT2, ADCK1, ADCK2, ADCY6, ADCY7, ADGRA3, ADGRG6, ADIPOR1,
ADIPOR2, ADM, ADPGK, AFF1, AFF4, AGO2, AGO3, AGPAT5, AHCYL2, AHR, AHSA1, AIFM2, AIMP2, AIRIM, AK6, AK9, AKAP17A, AKAP8L, AKIRIN1, AKIRIN2, AKR1B1, AKR1C1, AKT1S1, ALDH3A2, ALG1,
ALG11, ALG8, ALOXE3, ALS2, AMFR, AMH, AMIGO2, AMMECR1, AMMECR1L, AMOTL2, ANGEL1, ANKH, ANKLE2, ANKRD10, ANKRD13C, ANKRD17, ANKRD40, ANKRD42, ANKRD46, ANLN, ANO6, ANXA5, ANXA7, AOC2, AP1G1,
AP3M1, AP3S2, AP4B1, AP5M1, APELA, APLF, APLP2, APOLD1, APP, ARF4, ARFIP2, ARHGAP19, ARHGAP21, ARHGAP24, ARHGAP32, ARHGAP5, ARHGEF12, ARHGEF33, ARHGEF9, ARID2, ARID4B, ARIH1, ARIH2, ARK2N, ARL14EP,
ARL6IP6, ARPC1A, ARPP19, ARRDC4, ARSD, ASAP1, ASB7, ASH1L, ASPH, ASXL1, ASXL2, ATAD2B, ATG12, ATG4A, ATL1, ATL3, ATMIN, ATOSA, ATP13A3, ATP2C1, ATP6V0A2, ATP6V1A, ATP6V1C1, ATP6V1D, ATP6V1H,
ATP7A, ATPSCKMT, ATXN2, ATXN7L3, ATXN7L3B, AVL9, AZIN1, AZIN2, B3GALT6, B4GALNT1, B4GALT5, BACE1, BAG2, BAG3, BAG5, BANP, BARD1, BAZ2A, BBX, BCAR3, BCL2L11, BCL6, BDNF, BID, BLTP3A,
BMPR1B, BNC1, BPNT2, BRD1, BRD2, BRI3BP, BRIP1, BRIX1, BROX, BRPF3, BTBD7, BTF3L4, BTN2A1, C1orf52, C2CD3, C5orf22, C6orf120, C6orf62, CAB39L, CACFD1, CACNA2D2, CACYBP, CALU, CAMK2D, CAMKMT,
CAMLG, CAMSAP2, CANX, CASK, CASP3, CASP7, CASS4, CATSPERE, CBL, CBR1, CBX5, CBX6, CCDC117, CCDC127, CCDC142, CCDC196, CCDC6, CCN2, CCNO, CCNY, CCT3, CCT4, CCT5, CCT6A, CD180,
CD274, CD37, CD55, CD99L2, CDADC1, CDC42EP3, CDC42SE2, CDC50B, CDH19, CDK13, CDK19, CDS2, CDV3, CEACAM19, CEBPG, CEMIP2, CENATAC, CENPA, CENPL, CEP104, CEP20, CEP85, CEPT1, CERK, CERS6,
CFAP410, CFAP70, CFAP73, CFAP97, CFB, CFH, CGAS, CGB3, CGGBP1, CHAC2, CHCHD3, CHD7, CHD8, CHKA, CHMP1B, CHORDC1, CHPF2, CHRM3, CHRNA3, CHRNA5, CHSY1, CHURC1, CILK1, CKS1B, CLASP1,
CLCF1, CLCN3, CLDN15, CLIC4, CLIP1, CLK3, CLN8, CLTC, CMTM4, CNIH1, CNNM3, CNOT1, CNOT4, CNOT6L, CNST, COA6, COA7, COG3, COIL, COL13A1, COL6A6, COPA, COQ10B, CORT, CPB1,
CPEB2, CPEB3, CPEB4, CPNE3, CPOX, CPSF6, CRAT, CREBRF, CREM, CRK, CRTC3, CRYZ, CSNK2A2, CSRNP1, CSTF3, CTNNBIP1, CTNND2, CTSL, CUL3, CUX1, CYP2R1, CYP39A1, DAGLB, DAND5, DCAF1,
DCAF5, DCAF8, DCLK1, DCLRE1A, DCP1A, DCTD, DCTN2, DCTN5, DCUN1D2, DCUN1D3, DDX24, DEDD, DEDD2, DEGS1, DENND4A, DENND5A, DENND6A, DERL1, DESI2, DFFA, DGCR8, DGKE, DHX9, DIP2B, DNAH1,
DNAJA1, DNAJA4, DNAJB1, DNAJB11, DNAJB14, DNAJB2, DNAJB4, DNAJB6, DNAJB9, DNAJC16, DNAJC25, DNAJC3, DNAJC7, DNHD1, DPF2, DPY19L1, DPYSL5, DR1, DSCAM, DSEL, DUSP3, DUSP5, DVL3, DYM, DYRK1A,
DYRK2, E2F3, E2F6, EAF1, EARS2, EDN1, EFCAB7, EFNB2, EGF, EHBP1, EID3, EIF1AD, EIF2A, EIF2AK2, EIF2AK3, EIF2S2, EIF3H, EIF4EBP2, EIF5, ELK4, ELOVL5, EMC3, EMP1, EN2, ENOX2,
ENY2, EP300, EPC1, EPC2, EPDR1, EPHX3, EPM2AIP1, ERCC1, ERI3, ERICH6B, ERLIN2, ERMAP, ERP44, ERRFI1, ESAM, ESYT2, ETFDH, ETNK1, ETV5, EXD2, EXOC4, EXPH5, EYA3, EYA4, FAF2,
FAM120A, FAM120C, FAM131B, FAM168B, FAM177A1, FAM193A, FAM20B, FANCC, FARP2, FBXO28, FBXO30, FBXO38, FBXO42, FBXO45, FBXO8, FBXW11, FCGBP, FDFT1, FERMT2, FGF18, FGF20, FHIP1A, FHIP2A, FHL2, FIGN,
FIP1L1, FKBP14, FKBP4, FLCN, FLVCR1, FLYWCH1, FNDC3B, FNIP1, FNIP2, FOXC1, FOXD4, FOXJ2, FOXJ3, FRMD6, FRS2, FST, FTSJ3, FXR1, FXR2, FYTTD1, FZD5, FZD9, G3BP2, GABARAPL1, GABPB1,
GALNT10, GAN, GAPVD1, GARS1, GATAD2B, GBE1, GCLC, GCLM, GCNA, GDE1, GDNF, GFM2, GGA2, GGA3, GID4, GID8, GIGYF2, GINM1, GLE1, GLYR1, GMEB2, GNA13, GNAQ, GNAS, GNE,
GNG12, GNS, GOLGA1, GOLGA2, GOLGA8N, GOLPH3L, GOSR1, GPAT4, GPATCH2, GPATCH2L, GPATCH8, GPBP1, GPBP1L1, GPHRA, GPN1, GPR107, GPR135, GPR155, GPR25, GPX8, GRAMD1B, GRPEL1, GRSF1, GSR, GSTCD,
GTF2B, GTF2I, GTF2IRD2B, GTF3C3, GUCA1B, GUCD1, GXYLT1, GYG1, H3C7, HACD2, HAPSTR1, HBP1, HBS1L, HCN1, HDAC4, HDAC9, HDIP1, HECTD1, HELQ, HELZ, HEMK2, HHEX, HIBADH, HIBCH, HIKESHI,
HIPK1, HIPK2, HIPK3, HIVEP2, HJURP, HKDC1, HMG20A, HMOX1, HNRNPH2, HNRNPLL, HOMER2, HP1BP3, HSD17B7, HSDL2, HSP90AA1, HSP90AB1, HSPA13, HSPA14, HSPA1A, HSPA1B, HSPA1L, HSPA4, HSPA4L, HSPA6, HSPA8,
HSPA9, HSPD1, HSPE1, HSPH1, HTATIP2, HUS1, IARS1, ICOSLG, ID3, IDS, IGF2R, IGHMBP2, IKBKG, IKZF5, IL12A, IL13RA1, IL18BP, IL7R, ILRUN, INIP, INPP5A, INTS14, INTS2, IP6K1, IP6K2,
IPPK, IRGQ, IRX2, ISCU, IST1, ITGB1BP1, ITIH3, ITPRID2, ITSN2, JADE1, JADE3, JKAMP, JMJD6, JMY, JOSD1, KANSL1, KANSL2, KANSL3, KAT6A, KAT7, KATNAL2, KBTBD4, KBTBD8, KCMF1, KCNJ14,
KCNJ2, KCNK13, KCTD11, KCTD2, KCTD21, KCTD5, KCTD6, KDELR2, KDM2A, KDM3A, KDM4C, KDM5A, KDM6A, KEAP1, KHDRBS1, KHNYN, KIAA0232, KIAA1143, KIAA1328, KIAA1549, KICS2, KIF21A, KLHDC10, KLHL11, KLHL12,
KLHL18, KLHL25, KLHL27, KLHL28, KLHL31, KLHL42, KMT2C, KMT5A, KPNA1, KPNA6, KPNB1, KRCC1, LAMA4, LAMC1, LAMP2, LARP4, LARP4B, LATS2, LCMT2, LCOR, LDHB, LDLR, LEMD3, LEPROT, LIMS1,
LIN52, LINS1, LMAN2L, LMBR1, LMBRD2, LMO7, LMTK2, LNP1, LNPEP, LNX1, LONP2, LPAR1, LPIN2, LRIF1, LRP12, LRP8, LRRC37A3, LRRFIP1, LSM11, LSM14B, LTAP1, LUC7L2, LZIC, MACIR, MAFF,
MAFG, MAFK, MAGI3, MAGT1, MAML1, MAN1A2, MAP1LC3B, MAP3K20, MAP3K3, MAP3K9, MAPK6, MAPKAP1, MAPKBP1, MAPRE3, MARCHF5, MARCHF6, MARCHF8, MARK3, MARVELD2, MATCAP2, MBNL1, MBOAT7, MBTPS2, MCL1, MCM3AP,
MCM9, MCU, MDC1, MDGA2, MECP2, MED13, MED14, MED20, MED21, MED28, MED6, MERTK, METAP1D, METAP2, METTL16, METTL4, MEX3C, MFAP1, MFAP3, MFSD11, MGAT5, MIB1, MICA, MICB, MICU1,
MID2, MIER1, MIF4GD, MINPP1, MIS12, MIURF, MKKS, MLH1, MLH3, MLLT11, MMAB, MMGT1, MMP16, MMRN2, MOCS2, MORC2, MORF4L2, MOSMO, MPV17L2, MPZL1, MRFAP1, MRPL18, MRPL44, MRPS27, MRRF,
MSI2, MSL2, MTCH1, MTDH, MTHFR, MTMR2, MTMR3, MTPN, MTRFR, MUL1, MXD1, MYC, MYCBP2, MYH14, MYL12A, MYL2, MYL3, MYL5, MYLK2, MYO1H, MYPN, MYT1, NAA16, NAA50, NAA60,
NABP1, NADK2, NAIF1, NAPB, NAT8, NAV3, NBAS, NCAPD3, NCBP2, NCBP3, NCK1, NCOA1, NCOA2, NCOA3, NCOA4, NCOA6, NCOA7, NCOR1, NCR3LG1, NCSTN, NDEL1, NDFIP2, NDST2, NDUFAB1, NDUFB5,
NDUFB6, NDUFV3, NECAP1, NELFCD, NFAT5, NFE2L2, NFX1, NFXL1, NHLH1, NIPA1, NIPAL2, NIPAL3, NKAP, NKAPD1, NKIRAS1, NKIRAS2, NLGN3, NLK, NLRP2, NMNAT1, NMT2, NNMT, NOCT, NOTCH1, NPC1,
NPC2, NPEPPS, NPIPA2, NPIPA3, NPLOC4, NPTN, NQO1, NSF, NSG2, NT5C1B-RDH14, NT5C2, NTN4, NTSR1, NUCKS1, NUDCD3, NUDT16, NUDT4, NUDT5, NUDT9, NUFIP2, NUP153, NUP58, NXF1, OASL, OMA1,
ORC6, OSBP, OSBPL11, OSBPL1A, OSER1, OSGIN1, OSGIN2, OSMR, OTULIN, OXNAD1, OXSR1, P4HA1, P4HA2, P4HTM, PAAF1, PAFAH2, PAICS, PAIP2B, PAN3, PANK2, PANK3, PAPOLA, PARD3B, PARD6B, PARVA,
PAWR, PBLD, PCDHB11, PCDHB16, PCDHGC4, PCF11, PCNX1, PCYOX1L, PCYT1A, PDLIM5, PDPK1, PDRG1, PDSS2, PDXDC1, PDZD8, PELO, PEX12, PEX19, PGBD4, PGK1, PHC3, PHF13, PHF2, PHF8, PHKA1,
PHLPP2, PHTF1, PHTF2, PI4K2B, PI4KB, PIGM, PIGP, PIGW, PIK3C3, PIK3CA, PIP5K1A, PIR, PITPNB, PKDREJ, PKN2, PKNOX1, PKP4, PLAGL2, PLCXD2, PLEKHA1, PLEKHA3, PLEKHB2, PLEKHF2, PLIN4, PLK2,
PLOD1, PLOD3, PLXNA4, PMAIP1, POLR1B, POLR3D, POTEI, POU2F1, PPAN-P2RY11, PPIC, PPID, PPIL1, PPM1B, PPM1D, PPME1, PPP1R10, PPP1R15A, PPP1R15B, PPP1R3F, PPP2CB, PPP2R1B, PPP2R2A, PPP2R5E, PPP3CA, PPP3R1,
PPP4R2, PPP4R3A, PPP4R3B, PPTC7, PRAG1, PRAME, PRDM10, PRDM2, PRDM4, PRDX1, PRDX5, PRH2, PRKAB1, PRKCA, PRKCB, PRKD2, PRMT3, PRNP, PRORP, PROX2, PRPF38B, PRR14L, PRRG1, PRRG4, PRUNE1,
PSAT1, PSMB1, PSMD1, PSMD10, PSMD11, PSMD14, PSPN, PTCH2, PTGER4, PTGES3, PTGR1, PTPN11, PTPN14, PTPRM, PTRH2, PUM1, PUM2, PURB, PUS3, PWWP2A, PWWP3A, PXDC1, PYDC1, QRICH1, QRICH2,
QSOX2, QTRT2, R3HDM1, R3HDM2, RAB10, RAB14, RAB21, RAB5B, RABGAP1, RABGAP1L, RALGAPA1, RALGAPB, RANGAP1, RAP1GDS1, RAP2A, RAPGEF2, RBBP5, RBFOX2, RBM15, RBM23, RBM33, RBM39, RBM4, RBM48, RBPJ,
RBSN, RC3H1, RC3H2, RCN1, RDH10, RDX, REEP3, RELT, REST, RETREG2, RETREG3, RFLNB, RHBDD1, RHOBTB3, RMI1, RMND5A, RNASE3, RND3, RNF103, RNF103-CHMP3, RNF11, RNF111, RNF114, RNF135, RNF138,
RNF146, RNF167, RNF169, RNF185, RNF216, RNF41, RNF43, RNF8, RNMT, ROM1, RPAP1, RPN2, RPP14, RPRD1A, RPRD2, RPS6KA2, RRAS2, RSBN1L, RSPRY1, RSRC2, RTN3, RUBCN, RUMY4, RUSC2, S100A1,
S100PBP, SACK1D, SAFB, SAMD4B, SAMTOR, SARAF, SAV1, SAYSD1, SBDS, SCAF11, SCAF4, SCML1, SCOC, SCYL2, SDCBP, SDE2, SDHAF4, SEC24B, SEL1L3, SELENOI, SELPLG, SENP1, SENP5, SERINC1, SERINC3,
SERINC5, SERP1, SERTAD1, SERTAD2, SETD3, SETD5, SETD7, SFPQ, SFTPA2, SH3GLB1, SH3PXD2A, SH3RF1, SH3YL1, SHBG, SHC1, SIAH2, SIK2, SIN3A, SINHCAF, SIX4, SIX5, SKP1, SLAIN2, SLBP, SLC12A6,
SLC13A3, SLC19A2, SLC1A3, SLC20A2, SLC25A25, SLC30A6, SLC33A1, SLC35E2B, SLC37A3, SLC38A1, SLC39A10, SLC39A11, SLC39A6, SLC39A9, SLC3A2, SLC41A1, SLC51A, SLC5A3, SLC6A13, SLC7A1, SLC7A11, SLC9A7, SLC9D1, SLTM, SMAD1,
SMAD4, SMAP1, SMARCA2, SMCR8, SMG8, SMIM14, SMNDC1, SMPD1, SMURF1, SNAP23, SNAP29, SNAPC1, SNIP1, SNRK, SNX19, SNX29, SNX3, SNX6, SOCS4, SOD1, SON, SORBS1, SOS1, SOS2, SPAG9,
SPATA18, SPECC1L, SPHK2, SPINDOC, SPIRE1, SPOP, SPRED3, SPRING1, SPRYD4, SPRYD7, SPTLC1, SPTY2D1, SRD5A1, SRGAP2, SRP14, SRSF4, SRSF8, SRXN1, SSH1, ST13, ST3GAL3, ST3GAL6, ST6GAL2, STAM, STAMBP,
STARD7, STAU1, STBD1, STIP1, STK17A, STK17B, STK38, STK40, STX12, STX3, STXBP1, SUCO, SUGT1, SUMF1, SUSD6, SYDE2, SYNJ1, TACC2, TACR1, TAF3, TAF7, TANK, TAPT1, TASOR, TBC1D12,
TBC1D20, TBC1D22B, TBC1D5, TBCCD1, TBL2, TBP, TBPL1, TCEANC2, TCERG1, TCP1, TCTN1, TDG, TDRP, TEAD1, TENT4A, TENT4B, TERF2IP, TESK1, TET3, TEX10, TEX2, TFE3, THAP10, THAP2, THAP5,
THNSL2, THRB, THSD4, TIAL1, TICRR, TIGD6, TIMM10B, TIMM21, TLCD4, TLE3, TLK2, TM2D3, TM4SF20, TM9SF2, TM9SF4, TMED10, TMED5, TMED6, TMED7-TICAM2, TMED8, TMEM115, TMEM131, TMEM135, TMEM156, TMEM168,
TMEM185B, TMEM192, TMEM198, TMEM242, TMEM39A, TMEM59, TMEM64, TMEM81, TMEM87A, TMEM87B, TMEM97, TMPRSS4, TMTC2, TMX4, TNFRSF10A, TNFRSF1A, TNFSF4, TNKS, TNKS2, TOB1, TOM1L2, TOP1, TOPORS, TOR1AIP1, TOR1AIP2,
TOX4, TP53RK, TPBG, TPD52L2, TRAF3, TRAF6, TRAFD1, TRIM13, TRIM16, TRIM2, TRIM26, TRIM27, TRIM33, TRIM4, TRIM44, TRIM69, TRMT1L, TSC1, TSC22D2, TSHZ1, TSPYL1, TSPYL2, TSPYL4, TTBK2, TTC17,
TTC24, TTC4, TTI1, TTI2, TTLL11, TTLL3, TUBE1, TUBGCP4, TUFT1, TUG1, TULP3, TULP4, TVP23C-CDRT4, TWSG1, TXLNA, TXLNG, TXN2, TXNDC12, TXNRD1, TYW1, TYW3, UBAC2, UBASH3B, UBB, UBC,
UBE2A, UBE2B, UBE2D3, UBE2H, UBE2V2, UBE2W, UBE2Z, UBE3A, UBE3B, UBE3C, UBE4B, UBL3, UBN1, UBOX5, UBP1, UBQLN1, UBR2, UBR4, UBR5, UBXN7, UGDH, UHMK1, ULBP2, ULBP3, UNC119B,
UQCC1, URB2, URGCP, USF3, USP14, USP22, USP40, USP42, USP45, USP46, USP7, UTP3, VAPA, VAPB, VCL, VCP, VDAC1, VDAC2, VEGFA, VKORC1L1, VMP1, VPS26A, VPS26C, VPS37A, VPS8,
WAC, WAPL, WASL, WBP11, WBP2, WDCP, WDR20, WDR26, WDR33, WDR37, WDR45B, WDR53, WDR82, WFIKKN1, WHAMM, WHRN, WNK1, WSB1, WTAP, WWC3, XBP1, XPC, XPNPEP3, XPO7, XPOT,
XPR1, YARS1, YIPF4, YIPF6, YIPF7, YKT6, YME1L1, YRDC, YTHDF1, YTHDF2, YWHAG, YY1, ZBED4, ZBED6, ZBTB11, ZBTB22, ZBTB33, ZBTB40, ZBTB43, ZBTB49, ZBTB5, ZBTB6, ZC3H6, ZC3H7A, ZC3HAV1,
ZCCHC14, ZCCHC2, ZCCHC3, ZCCHC4, ZDHHC3, ZDHHC9, ZFAND2A, ZFAND5, ZFP91, ZFX, ZFYVE9, ZHX3, ZKSCAN1, ZKSCAN2, ZMAT3, ZMYM1, ZNF142, ZNF143, ZNF175, ZNF217, ZNF227, ZNF266, ZNF281, ZNF317, ZNF329,
ZNF384, ZNF394, ZNF398, ZNF407, ZNF410, ZNF425, ZNF432, ZNF473, ZNF483, ZNF507, ZNF548, ZNF562, ZNF596, ZNF614, ZNF627, ZNF654, ZNF664, ZNF672, ZNF677, ZNF695, ZNF699, ZNF7, ZNF740, ZNF747, ZNF75A,
ZNF75D, ZNF76, ZNF761, ZNF764, ZNF778, ZNF791, ZNF800, ZNF813, ZNF814, ZNF862, ZNRF2, ZP3, ZRANB1, ZSCAN22, ZSCAN29, ZSWIM6, ZXDB, ZYG11B, ZZEF1

Down-regulated or lower (783):
AACS, AARS2, ABCC10, ABCF2-H2BK1, ACKR3, ACOT9, ACTR5, ACTR8, ACVR2B, ADAM22, ADAM8, ADAMTS1, ADAMTS15, ADAMTS6, ADGRF4, ADPRH, ADRA2B, ADSL, AGAP3, AGFG2, AGL, AHNAK, AJUBA, AKAP1, AKAP12,
AKAP5, ALDH1A3, ALKBH2, AMPD3, ANAPC4, ANKLE1, ANKRD13A, ANKRD33B, ANP32A, APLN, APOL2, APOL6, ARAP1, ARAP3, ARFRP1, ARHGEF16, ARHGEF18, ARHGEF19, ARHGEF3, ARHGEF40, ARL4A, ARL6, ARMC9, ARSI, ASH2L,
ATAD3B, ATIC, ATP1B1, ATXN1, AURKA, B3GALT5, B3GNT7, B4GALT4, BAHCC1, BAIAP2, BAK1, BCL11A, BCL2L2, BCL9L, BCOR, BHLHE40, BHLHE41, BIRC2, BIRC3, BMS1, BNC2, BRINP2, BTG3, BTN3A1, BUB1B-PAK6,
C19orf12, C19orf44, C1orf116, C2orf68, C6orf141, CABCOCO1, CACNB1, CALB1, CAMK2G, CAMKK1, CAND2, CAPN5, CARD10, CARD6, CBR3, CCAR2, CCBE1, CCDC136, CCDC51, CCDC57, CCDC71L, CCDC80, CCDC88C, CCDC9B, CCNA1,
CCNB1, CCND1, CD24, CD300C, CDC16, CDC20, CDC25B, CDCA3, CDCA7, CDCA7L, CDH11, CDK6, CDK9, CELF5, CENPI, CENPT, CEP131, CEP250, CGN, CHAF1B, CHD4, CHMP6, CHRFAM7A, CHST10, CHST3,
CHST7, CHSY3, CHTF18, CHTOP, CLCN2, CLDN1, CLDN11, CLDN14, CLDN4, CLMP, CLSTN1, CNIH3, CNNM1, COG2, COMMD3-BMI1, CORO2A, COXFA4L3, CPLX3, CPSF4, CREB5, CRISPLD1, CRYBG1, CRYBG2, CSF1, CTBP2,
CXCL1, CXCL2, CXCL3, CXCL5, CXCL6, CXCL8, CXorf38, CXXC5, CYB5D1, DAB2IP, DAGLA, DAW1, DBR1, DCAF16, DCAF4, DCBLD2, DDHD1, DDIT4, DDX20, DDX39A, DDX39B, DEF6, DENND2A, DENND2B, DENND3,
DENR, DGAT2, DGKD, DHX37, DIO3, DIS3L, DKK1, DLK2, DLX1, DNAJC12, DNAJC22, DNMT1, DPF3, DRAM1, DSCC1, DSE, DTX3L, DTX4, DUSP6, E2F4, E2F7, E2F8, ECD, EFEMP1, EFL1,
EFNB1, EFR3B, EGFR, EHD1, EHMT2, EIF2B2, EIF2S3, ELAC2, ELF3, ELMO2, EN1, ENC1, EPB41L3, EPB41L4B, EPHA1, EPHA4, EPPK1, ERAP1, ERBB3, ERFE, ESM1, ESYT3, ETS1, ETS2, ETV6,
EVPL, FAM111A, FAM131A, FAM13B, FAM161A, FAM50B, FAM9B, FANCE, FASTKD2, FBN1, FBXL2, FBXO16, FERMT1, FGD6, FGF5, FHOD1, FITM2, FKBP11, FKBP15, FLII, FLRT3, FMNL3, FOXP1, FRMD3, FSBP,
FUBP1, FUT8, FZD2, FZD4, G0S2, GADD45A, GAR1, GATA6, GFPT2, GIGYF1, GINS1, GJB3, GKN2, GLCE, GLI2, GLUL, GMNN, GMPR, GNB4, GPR39, GPRC5B, GRAMD1A, GRB10, GSDMD, GTF2H3,
H1-0, H3-3B, HAS2, HAS3, HCAR1, HDAC11, HEATR3, HEATR6, HELZ2, HERPUD1, HES2, HGH1, HHIP, HILPDA, HMGA2, HMOX2, HNRNPA1, HNRNPH1, HNRNPH3, HNRNPR, HNRNPU, HOXA10, HOXA13, HOXA9, HOXB9,
HPS3, HR, HSPA12A, HSPA5, ICAM1, ICAM5, ID2, IER3, IFI16, IFT56, IGSF9B, IKBKE, IL17RD, IL1B, IL20, IL24, IL27RA, IL33R, IL4R, IL6, IL7, ILK, IMMT, INHBA, INPP4B,
INPP5E, INSRR, IPO4, IRF2BP2, IRF2BPL, IRF3, IRF6, IRF7, IRX3, ISOC1, ITGA5, ITGB8, ITPKB, IVD, JAG2, JCAD, JPH1, KCNE3, KCNF1, KCNG1, KCNH8, KCNK1, KCNK6, KCTD12, KDELR3,
KDR, KIAA0753, KIAA1549L, KIF17, KIF26A, KIF2C, KIFC1, KLF10, KLF11, KLF6, KPNA2, KRT15, KRT17, KRT19, KRTAP2-3, KSR2, LAMB3, LAMC2, LETMD1, LFNG, LGR4, LIF, LIMA1, LIMD2, LMNB1,
LMO4, LOXL4, LPAR2, LPAR3, LPAR6, LPIN3, LPXN, LRATD1, LRATD2, LRIG1, LRIG3, LRRC1, LRRC10, LRRC45, LYPD6, MAML2, MAMLD1, MAT2B, MATN3, MB21D2, MCAM, MCC, MCM4, MEAK7, MECOM,
MEST, MIDEAS, MINDY4, MIX23, MKS1, MMACHC, MOB3B, MOCS1, MPP3, MRI1, MRPL19, MRPS35, MSANTD3, MTARC1, MTMR10, MTMR9, MUC13, MVK, MYEOV, NAB2, NAP1L3, NAPRT, NBEAL2, NBPF1, NCAPH,
NCKIPSD, NEIL3, NEUROD2, NFATC2, NFE2, NFE2L3, NFIA, NFKB2, NGF, NHS, NIBAN2, NID2, NIP7, NLRP10, NOD1, NOL4L, NOL9, NPRL2, NPTX1, NR2C1, NR2F2, NREP, NRG2, NRP1, NRP2,
NSUN5, NUAK1, NUAK2, NUP43, NUP54, NUP85, NVL, OAS1, OAS3, OGFR, OSBPL7, OSCAR, OTX1, P2RY2, P3H4, PACSIN3, PALLD, PALM2AKAP2, PANX1, PARP10, PARP12, PARP9, PATZ1, PAX8, PBDC1,
PBX2, PCGF6, PCNA, PDCL3, PDGFB, PDHB, PDLIM2, PDLIM4, PDPR, PEAR1, PELI3, PER2, PFKFB2, PFKFB4, PFN2, PGM2, PICK1, PID1, PIGC, PIK3C2B, PIM2, PKN3, PKNOX2, PKP1, PLA2G4F,
PLAT, PLAU, PLCL2, PLEK2, PLEKHA2, PLEKHG3, PLEKHG4, PLEKHN1, PLIN2, PLK1, PLPP3, PLPP6, PMP22, PODXL, POLR3B, POU2F2, PPARG, PPCDC, PPFIBP1, PPIL2, PPP1R26, PPP4R1, PPY, PRKAG3, PROSER2,
PRPF38B, PRR27, PRR3, PRSS23, PSG9, PSMD5, PTGES, PTGFR, PTGS2, PTK2, PTK6, PTX3, PUS7, PWP1, RAB27B, RAB42, RAD51D, RAD9A, RALA, RAP1GAP2, RAPGEF3, RAPH1, RASA3, RASSF1, RASSF3,
RBM28, RCOR2, RFC3, RFC4, RFX2, RFX5, RGS2, RGS3, RHBDF2, RHOB, RHOT2, RHOV, RIN1, RIN2, RIPK2, RIPK4, RIPOR1, RND1, RNF2, RNF207, RNF223, ROBO4, RRM2, RRP12, RSAD1,
RTEL1, RTKN2, RTL10, RTN4R, RUNX1, RUNX2, S1PR1, S1PR3, SAAL1, SALL2, SBNO2, SCGB1D1, SCNN1D, SCNN1G, SCO2, SEBOX, SEC14L2, SEMA4B, SEMA7A, SEPTIN5, SEPTIN6, SEPTIN8, SERPINB1, SERPINB2, SERPINB7,
SERPINE1, SFMBT2, SGK3, SGPP2, SH2D2A, SH2D3A, SH2D4A, SH3D19, SHFL, SHH, SHISA2, SHISA3, SHMT1, SHPK, SHTN1, SIM2, SKA3, SLC25A16, SLC25A21, SLC26A6, SLC30A1, SLC39A8, SLC43A1, SLC4A11, SLFN11,
SLFN13, SLIT2, SLITRK5, SMIM22, SMPD2, SNAI2, SNAPC2, SNAPC4, SNRPA1, SOD2, SOX4, SOX7, SPATA33, SPDEF, SPIN4, SPMIP4, SPOCD1, SPRY2, SPTSSB, SRPK1, SRSF1, SS18L2, ST18, STAMBPL1, STARD5,
STC2, STIL, STOM, STX2, STX7, STXBP5L, SYNJ2, SYNPO, SYTL2, TADA2A, TBC1D2B, TBX3, TCF19, TCHP, TCIM, TCTN2, TEDC1, TEDC2, TEF, TENT5B, TET1, TFAP2A, TFB1M, TFPI2, TGFBR2,
TGFBR3, TGM1, THBS1, THOP1, TIMCC, TIPIN, TJP2, TLCD3A, TLE1, TLR2, TM4SF1, TMEM132A, TMEM223, TMEM233, TMEM243, TMEM43, TMEM67, TNFAIP2, TNFAIP3, TNFAIP8, TNFRSF14, TNIP1, TNS1, TNS3, TNS4,
TONSL, TP53BP1, TPCN2, TPM1, TRA2B, TRAPPC4, TRERF1, TRIM21, TRIM35, TRIM38, TRIM46, TRIM5, TRIM6-TRIM34, TRIM65, TRIP6, TRPS1, TSC22D3, TSPYL5, TTC22, TTC27, TTC7A, TTPAL, TUB, TUBB2A, TUBB3,
TUBB4B, TUBGCP5, TXNIP, TYK2, UAP1, UBA5, UBE2Q2, UBL4A, UHRF1, UNC13D, URB1, USP54, UTP4, UTP6, UXT, VEZF1, VGLL3, VIRMA, VPS37D, VSTM5, WDFY1, WDR24, WDR55, WDR73, WDR74,
WDR77, WNT10B, WNT7A, WNT9A, WRAP53, YEATS2, YWHAH, ZBBX, ZBED8, ZBTB25, ZCCHC24, ZFP36L1, ZFYVE28, ZHX2, ZMIZ1, ZMYM3, ZMYND8, ZNF22, ZNF251, ZNF365, ZNF470-DT, ZNF512B, ZNF530, ZNF544, ZNF587B,
ZNF594, ZNF641, ZNF697, ZNF738, ZNF783, ZNF827, ZNF860, ZWINT

Gene list: GSE48812 11 V 1 SULFORAPHANE HUMAN
Study: GSE48812
